Organism: Homo sapiens
Source: Enrichr library LINCS L1000 Chem Pert
Set type: genes differentially expressed after treatment with a drug or compound
Resource: https://clue.io/

Up-regulated or higher (36):
ADA, AJAP1, ALG12, STUB1, PARD3, COL18A1, ZNF287, NXT1, SEC23A, INTS3, ASXL2, EHD1, ELK4, ST3GAL5, PHKB, ATP11B, ZNF83, ARHGAP15, GOLGA2, KLHL27, ZNF821, CLINT1, APBA1, EXOC2, DDX19A,
KAZALD1, ATP2B1, MAPKAP1, AMZ2, DSP, BMP8B, CHD3, GNAS, RFNG, DAP, GNAT1

Down-regulated or lower (44):
- CD47 (CD47 molecule)
- CALM1 (calmodulin 1)
- CDC14B (cell division cycle 14B)
- CD164 (CD164 molecule)
- NPTN (neuroplastin)
- HSPA13 (heat shock protein family A (Hsp70) member 13)
- CAP2 (cyclase associated actin cytoskeleton regulatory protein 2)
- HMBS (hydroxymethylbilane synthase)
- KCNK7 (potassium two pore domain channel subfamily K member 7)
- NPRL3 (NPR3 like, GATOR1 complex subunit)
- GATA3 (GATA binding protein 3)
- COPS8 (COP9 signalosome subunit 8)
- COPS7B (COP9 signalosome subunit 7B)
- GABPB1 (GA binding protein transcription factor subunit beta 1)
- NPY (neuropeptide Y)
- CCNH (cyclin H)
- HUNK (hormonally up-regulated Neu-associated kinase)
- NPEPL1 (aminopeptidase like 1)
- FAM234B (family with sequence similarity 234 member B)
- CUL9 (cullin 9)
- ASPN (asporin)
- ADARB1 (adenosine deaminase RNA specific B1)
- REEP4 (receptor accessory protein 4)
- MCTP1 (multiple C2 and transmembrane domain containing 1)
- CXXC1 (CXXC finger protein 1)
- RPL18 (ribosomal protein L18)
- HSPA1A (heat shock protein family A (Hsp70) member 1A)
- SOS2 (SOS Ras/Rho guanine nucleotide exchange factor 2)
- PRKACA (protein kinase cAMP-activated catalytic subunit alpha)
- SHTN1 (shootin 1)
- HLA-DRA (major histocompatibility complex, class II, DR alpha)
- CAPN10 (calpain 10)
- APEH (acylaminoacyl-peptide hydrolase)
- CYP2A7P1 (cytochrome P450 family 2 subfamily A member 7 pseudogene 1)
- CD163 (CD163 molecule)
- NENF (neudesin neurotrophic factor)
- KLHL22 (kelch like family member 22)
- HMOX1 (heme oxygenase 1)
- MFSD12 (major facilitator superfamily domain containing 12)
- ERBIN (erbb2 interacting protein)
- ITSN1 (intersectin 1)
- PRDM16 (PR/SET domain 16)
- CTDP1 (CTD phosphatase 1)
- CASP10 (caspase 10)

Gene set: CPC002 HCC515 24H-ly 225910-10.0
